CPC017 A549 6H-ozagrel hydrochloride-10.0
Homo sapiens, Enrichr library LINCS L1000 Chem Pert

Set type: genes differentially expressed after treatment with a drug or compound
Resource: https://clue.io/

Up-regulated or higher (67):
- COPS7B (COP9 signalosome subunit 7B)
- ABHD6 (abhydrolase domain containing 6, acylglycerol lipase)
- LRPAP1 (LDL receptor related protein associated protein 1)
- DMWD (DM1 locus, WD repeat containing)
- TBC1D9B (TBC1 domain family member 9B)
- POU4F2 (POU class 4 homeobox 2)
- PPIC (peptidylprolyl isomerase C)
- PLXNB2 (plexin B2)
- ITGB1BP1 (integrin subunit beta 1 binding protein 1)
- IGHMBP2 (immunoglobulin mu DNA binding protein 2)
- AGL (amylo-alpha-1,6-glucosidase and 4-alpha-glucanotransferase)
- GALNT10 (polypeptide N-acetylgalactosaminyltransferase 10)
- COPS8 (COP9 signalosome subunit 8)
- PHKA1 (phosphorylase kinase regulatory subunit alpha 1)
- TJAP1 (tight junction associated protein 1)
- ANGPT2 (angiopoietin 2)
- NR4A2 (nuclear receptor subfamily 4 group A member 2)
- HUNK (hormonally up-regulated Neu-associated kinase)
- KCNJ16 (potassium inwardly rectifying channel subfamily J member 16)
- CEP76 (centrosomal protein 76)
- ECEL1 (endothelin converting enzyme like 1)
- INHBE (inhibin subunit beta E)
- FTSJ1 (FtsJ RNA 2'-O-methyltransferase 1)
- NPM1 (nucleophosmin 1)
- LMO4 (LIM domain only 4)
- BAD (BCL2 associated agonist of cell death)
- GATM (glycine amidinotransferase)
- MTMR7 (myotubularin related protein 7)
- DCAF11 (DDB1 and CUL4 associated factor 11)
- HTR5A (5-hydroxytryptamine receptor 5A)
- MT1G (metallothionein 1G)
- JUN (Jun proto-oncogene, AP-1 transcription factor subunit)
- CA3 (carbonic anhydrase 3)
- EPHA3 (EPH receptor A3)
- NRXN2 (neurexin 2)
- CTSL (cathepsin L)
- CPD (carboxypeptidase D)
- PTMA (prothymosin alpha)
- MEIS3P1 (Meis homeobox 3 pseudogene 1)
- AKR1A1 (aldo-keto reductase family 1 member A1)
- TBC1D1 (TBC1 domain family member 1)
- NPHS2 (NPHS2 stomatin family member, podocin)
- IL16 (interleukin 16)
- WASHC3 (WASH complex subunit 3)
- PCBD1 (pterin-4 alpha-carbinolamine dehydratase 1)
- CCL2 (C-C motif chemokine ligand 2)
- ZXDC (ZXD family zinc finger C)
- LOX (lysyl oxidase)
- UBR7 (ubiquitin protein ligase E3 component n-recognin 7)
- FBXO9 (F-box protein 9)
- ZXDB (zinc finger X-linked duplicated B)
- PCNA (proliferating cell nuclear antigen)
- CPSF4 (cleavage and polyadenylation specific factor 4)
- ALG12 (ALG12 alpha-1,6-mannosyltransferase)
- NCR3 (natural cytotoxicity triggering receptor 3)
- CDH3 (cadherin 3)
- NRP1 (neuropilin 1)
- AKAP13 (A-kinase anchoring protein 13)
- CDK10 (cyclin dependent kinase 10)
- AKIRIN2-AS1
- NBR1 (NBR1 autophagy cargo receptor)
- PPFIBP2 (PPFIB scaffold protein 2)
- ARIH1 (ariadne RBR E3 ubiquitin protein ligase 1)
- DBI (diazepam binding inhibitor, acyl-CoA binding protein)
- DDX4 (DEAD-box helicase 4)
- MAP2K2 (mitogen-activated protein kinase kinase 2)
- ITGA2B (integrin subunit alpha 2b)

Down-regulated or lower (44):
ADGRF5, SLC1A4, HLTF, BRCA2, PRKAR1B, CDH2, FGFR2, HLF, DNPH1, B3GALT1, KNOP1, ABCA5, CTRB2, COMT, GNL3L, EDNRB, FAM120A, C6orf62, BNC2, ERVMER34-1, CALCB, CEP135, AIMP2, CAMLG, RAI14,
ADCY2, ELAVL4, ARFRP1, CREM, HEATR1, CDK6, CYP1A1, ATP5MG, DPYSL3, DNAH17, ADGRB3, SMC1A, BHMT2, CPS1-IT1, PRB1, AP1S1, DMP1, ATP6V0E2, FGA
